Organism: Homo sapiens
Source: Enrichr library RummaGEO DrugPerturbations 2025
Set type: genes differentially expressed after treatment with a drug or compound
Resource: https://rummageo.com/

Down-regulated or lower (1005):
ALG6, NDC1, SLC35B4, WWP1, MYO1D, DCST1, MARCKS, DLGAP5, SPC25, WDR5, VDAC3, ADAMTS3, OXNAD1, CBX2, NETO2, ITGB3, RAB7B, WDR12, THBS2, SKA2, SPNS1, GLO1, ECI2, INCENP, C4orf46,
LANCL1, GLRX3, PTGES3L, HADHA, CIAO1, CALB2, FOXL3, RNF182, PPIC, KPNA2, DSTYK, ADAM12, METAP1, AP3S1, MGP, ERI1, UBL3, PLEKHH1, CRISPLD2, SHCBP1, MKKS, ADH5, NCAPH, ATG10, TPGS2,
ADARB1, POLR1H, TSR1, GNPTAB, VIPR1, TXN2, CD200, HOXC12, OPA3, NAP1L4, SETBP1, EEPD1, PRKAR2A, PRMT5, PPP2R5C, CEBPZOS, UFSP2, MCMBP, LMBR1, STX2, LUM, RAB29, KCTD15, SHISAL1, NDRG3,
ARL6IP5, PIK3C2B, CLNS1A, PCYOX1L, PRDX3, NOLC1, NUDT7, TENT4A, NIF3L1, GAGE12C, JPT1, FBXO5, MPZ, ST6GALNAC5, STK26, ALDH3A2, SCFD2, STPG1, OAZ2, MTMR2, STAB2, CCDC51, YY1, CNOT10, CCDC7,
BRF1, SNX29, MYH10, NMT2, UXT, COA7, STK39, AIF1L, SYPL2, ST8SIA5, ZWINT, HSPA12A, AKR1C3, DONSON, TFEB, EHBP1, DPY19L4, KCNC4, NDC80, PRKCA, FLT1, UBE2D2, FBXO4, LYRM7, PARP16,
TMEM245, PSG4, EFCAB14, PCDHA2, MTFMT, GRID1, REPS1, ATMIN, F2R, MRPL15, TAF5L, HSD17B6, FEN1, KANK1, LIX1L, BRINP2, EPB41L1, ACSL1, ELOVL4, MICOS10-NBL1, SMARCC2, C9orf40, SPECC1L, LZTS1, DEPTOR,
PDPK1, ALKBH5, DDN, SCLY, SLC35D1, PLEKHA2, AMOT, QDPR, OPRD1, RFTN1, CC2D2A, CSTF1, DNAL1, TNIK, UBE4B, C1QBP, IL31RA, PARVB, DCAF5, ESYT3, SRI, THOC3, KATNB1, EFNA5, LHFPL2,
SWSAP1, KIAA0232, ALDH7A1, CRLS1, CCNA2, TSPAN6, PRC1, ALDOC, MRPL16, SAAL1, PRKAG2, XRCC5, WDR76, ITSN1, RTKN, TMEM230, ERLIN1, STK38, SNRPD2, PCYOX1, SEPHS1, SETD6, AMZ2, ANKRD40, RTN4RL2,
FBXO9, MTFR1, ZBTB47, GTF2A1, RACGAP1, OCRL, CHAF1B, MAPK12, LMO7, CRTAC1, TRIM45, SPC24, ZNF589, ITGA6, REEP5, RCAN3, KIFC1, MRPS27, SALL2, DPY30, STUB1, GMCL1, GLT8D1, JAKMIP2, NTNG2,
METTL9, NCAPD3, NDUFA6, TRIB2, ZNF385D, MAPK9, SOX9, SUSD5, UBR7, MRM2, RARB, UBE2G2, CHD3, LIMCH1, CPA4, PPT2, LHX2, TTLL10, PIK3R4, RHNO1, RAB6B, PIP4K2B, TBC1D9, NSMAF, STXBP1,
OAT, CGB7, XTBD1, CZIB, MPP3, WDR7, UBE2T, PDXDC1, KDELR2, FAABTP, PCDHB5, ZHX3, AGAP1, OTULINL, NTPCR, SH3D19, UGT8, RFT1, RAB5B, TRAK1, ATP5PB, CDC45, LAPTM4B, NIPAL3, KCTD7,
TENM3, PITPNA, EFEMP1, PAICS, MYPN, GART, ID2, RPL32, ZDHHC3, INPP5A, RSU1, GAB2, NFATC3, APOLD1, ODAPH, NFYA, SFXN1, VPS26B, GIT2, FDFT1, POMGNT2, SEH1L, LIMD1, VPS36, MSL1,
RIMBP3, NSD1, SLC9A7, UBE2R2, SMCO4, SEPTIN2, MORC2, AADAT, LAMC1, TPMT, ADAMTS12, TM7SF3, MRPL3, MYLK, KAT14, EML1, EPDR1, CNTNAP3B, MRPS16, GLTPD2, SLC6A6, KDELR3, FLVCR1, PDGFC, SRSF8,
LGR4, UMAD1, SETD7, SSX2IP, GOLIM4, ORAI3, AMACR, SQLE, RNF150, PCDH7, GCNT1, CHAF1A, INPP5F, MAPRE3, C9orf78, EFTUD2, TUSC3, ZMYND11, USP13, CNPY4, FDXACB1, ATP8B1, NARS2, SOAT2, PIF1,
CCNY, MRFAP1, WSB2, RAB3A, PIGU, ITFG1, HACD3, SPSB3, GALNT10, NCBP3, CEP19, CDK2AP1, ANXA1, NUDT8, TET1, CCNB1, THYN1, PXMP2, SHROOM2, DARS2, RBBP7, BAZ1B, DEPDC1B, REEP6, CNN3,
MSMO1, KBTBD7, ABHD2, EID1, SPECC1, RAI14, TSPAN3, ST3GAL5, DHX33, CAMK2N1, SKA3, GID4, HPRT1, CHN1, MAG, CDK1, C10orf88, ASIC1, EVI2B, KCTD3, GPAT3, HJURP, NUP133, TTC13, CREB3L1,
MBTPS1, CRISPLD1, RAP1GDS1, UHRF1, MACROH2A1, PCNA, NEIL3, DCAF7, TIMCC, ZNHIT3, SYCP2, ATP6V1E1, FNDC10, RAD51, UBTF, KNOP1, TTC8, DNAJC8, ABHD4, PERP, ADI1, RPP30, TACC3, FAM78B, TOMM5,
CREBL2, PSME3, HOXC4, LRP11, TMOD2, DSCC1, POFUT1, FIGNL1, GJB1, SNRPB2, CDS2, PRIM2, CDC40, KIF2C, NPW, PTGR3, PPT1, ELOVL5, CEP85, SDF2, CRACD, GLUL, PSMC3, SLC20A1, CXXC1,
ARRB2, ARPIN-AP3S2, TMEM97, LMAN2L, ARL4C, SLC71A2, LRRC8D, MYL12A, MBD4, APPL2, SOX2, CBX3, KCTD20, GINS1, TCAF1, SLC14A1, CORO1C, CDCA7, VAV3, NTN4, MOK, IQSEC1, KLHL13, PRDX1, GLCE,
CNIH4, STS, HPS3, CETN2, CBX8, NSF, IVD, VKORC1L1, SUMF1, FAM20B, EMP2, SRRM3, TACC2, LARP1, ECH1, IFT46, ATP6AP2, FAM217B, CLCN4, SCD, TAF9B, HASPIN, FAIM, MRTO4, STBD1,
MGME1, C2orf72, NAA40, TICRR, DAB2, GCSH, RAD51C, DEGS1, TBC1D24, H3-3B, IDI1, RBBP4, PSIP1, MSH6, SPAG5, BABAM2, GLOD4, KRT14, STOM, RNF11, RAP2A, GINS4, DCTPP1, BACE2, SARAF,
HOXC6, LEPROTL1, ZMYND8, FUT8, EME1, ISYNA1, PPP1R9B, LDHB, HOXC10, BTBD3, ATPAF1, PEX2, SORT1, MAPRE1, GSR, MTMR12, FGFR3, EI24, NPR2, KIAA1549L, MSI2, SPDL1, AK1, PLA2G12A, AMOTL1,
LBR, CENPK, RCL1, CNPY2, CTDSPL, EIF2AK1, PADI3, SKA1, S100B, FAXC, UTP18, RCAN2, FANCC, CBX1, GASK1B, PEX11G, CYP2U1, LMNB1, NMRAL1, XPO7, CLASP2, HEATR5A, CNBP, CDK2, MED20,
EXOSC2, TXNDC12, CKLF, ZDHHC7, DTX1, PACSIN2, MAPK8IP1, POPDC3, FAN1, RUMY1, LAMA4, EIF4EBP2, ZCCHC17, PHF20, GNG2, DLAT, RRAS2, SLC23A1, SRD5A1, TTL, ZNF730, ALG8, PTCD2, H2AZ2, PCMT1,
NSDHL, THRB, ASIC2, HMGN4, DKC1, HNRNPUL2, KIF20A, ALDH9A1, BNIP3, PIP4K2A, RALB, MESD, CAMK2G, TPST1, RCC1, BICC1, SEC22C, NT5C3B, ATP9A, SH3BP2, TIGD2, FLRT3, ELOA, RNF20, FZD7,
C17orf75, EIF5A2, PIGH, PON2, KCTD1, PRR11, PCDHB13, ELMO1, HEY1, SH3BP5, UGP2, TAF4, MRPS35, ADO, RIOX2, TXNRD1, ELMOD2, CCDC136, ATP6V0E1, VAMP3, CLASP1, HOMER2, LTA4H, GDE1, NPHP4,
CCT3, SLC38A9, IER5L, DFFA, EIF2AK4, GOLGA8Q, CCNB2, CAB39, ZNF740, ZNF391, IDS, PARVA, F2RL2, TUBGCP5, CEP250, KMT5A, MTHFD1, PODXL, POLR1D, ADAT1, GPRC5B, TMEM14C, CALM3, C1orf50, ENOPH1,
PRMT6, PER3, DNAJC9, PADI1, UBE2F, CFAP300, PAPSS1, NUDT4, POLD3, STC1, FAM114A1, CEP97, NR2F2, TNFRSF19, DCLRE1B, R3HDM1, KLHDC10, ATP5PF, RGS4, MMGT1, HDAC3, DENND5B, TDP1, CALM1, CDKN3,
SETD3, CMTM6, TSC22D1, ZFP62, NUSAP1, KRT10, RNASEH2B, DCBLD1, TMPRSS4, NUDT21, FBL, CAPRIN1, MEGF10, MDH1, HADH, LETM1, TEX2, VTI1B, PTRHD1, INTS10, SMAP2, IFT172, CLDN12, SPACA6, ANKRD13A,
ADIPOR2, KNSTRN, RRP1B, MRAS, PSPH, ALDH18A1, RTF1, PTK2, CMC2, SCG2, EXOC4, DSG2, TM4SF1, SMIM30, CARD6, MCM6, DEPDC4, MCM10, CERS6, FBXW2, TBC1D30, CHPT1, LAMB1, VPS35, GM2A,
PHKB, TMEM41A, IGSF10, PMP2, VANGL1, HEMK2, FOXQ1, CPT1A, WNT5A, NUDT19, GLE1, DPY19L1, GTF2A2, TMED8, KAT2B, PHF2, DIS3L, TGM2, BICD2, TXNDC15, PGRMC1, DYNLL2, RAB23, IRS1, SND1,
RFC5, DPH6, GPX8, PPP1CC, TRERF1, ARL15, ARL13A, NIT2, RBSN, FECH, ATXN10, ATP5F1C, ARHGAP32, UBE2Q2, POLRMT, ARL10, MOXD1, ENSA, COL4A5, GLI3, COPG2, PLCB2, MAGEH1, NEK2, RRM1,
DSEL, BLM, DLX1, CPOX, AURKA, LRR1, FOXN3, MDFIC, FAM216A, TSPAN5, BACE1, GALNT11, CDC123, MGST1, IPO5, PFN2, TLE3, TBC1D5, PDLIM3, LRP6, MAPK14, MUSK, GET1, CTSC, ZNF703,
IDH3A, DTL, RNF227, NAT8, WDR62, TBCCD1, VGLL4, GEMIN6, FSTL4, PPP4R1, ZNF709, WDCP, FAM81A, CILK1, SVIP, PCLAF, MPG, TRAM2, PCDHB11, FITM2, SRRD, SMIM10, INTS7, ATG4A, MIEF2,
WRNIP1, CCNDBP1, ZBTB8A, SNAP29, RTN3, PTPMT1, DOCK9, MCM4, C1QL4, SAMM50, PMS2, CMTM1, NDUFV2, ALOX5AP, FAM43B, ENOSF1, KIFBP, TXNIP, FARSB, PRPS1L1, TXNDC17, LZIC, CLSPN, NAE1, CTPS1,
HLCS, ARID2, BMERB1, CEP41, PLCD4, HIP1, FAM120A, PLIN4, DNAH10, HOXA10, ERBB3, PLEKHM3, TUBGCP3, AKAP1, ERMAP, STRADB, NDFIP1, RUFY1, MN1, ZNF639, SBDS, CDYL, GPC2, PAMR1, MACIR,
RADX, MCM8, CDC42SE2, FMN2, TMEM131L, DCPS, B3GLCT, NREP, CRACR2B, PRKACB, MRPS7, MAVS, ZNF449, UBP1, PPP2R5A, SYPL1, C14orf132, FHDC1, RFC2, RUVBL1, HSPB3, ADORA1, CYP51A1, VPS33A, PFKM,
ATP6V1D, SUPT4H1, ANKZF1, RPS6KA2, PNMA1, CHEK1, RBL1, C9orf72, GNPNAT1, CUL4A, HNRNPAB, TRAM1L1, GINS2, CCT2, CUL1, PABPC4L, BRCA1, LMBRD1, TSPAN13, DGCR8, ZFAND5, NPRL2, ADCY1, ABHD6, UBE2V2,
MACO1, CNRIP1, DKK1, RPL26L1, KLHL42, NID2, CDC6, PRPS2, CREG1, RFWD3, YEATS4, PTGFRN, EPOR, STON1, UBE2G1, RDH11, GAGE12D, FKBP4, ENTPD1, PSMG1, ARHGEF9, SCRN1, ACLY, SYT12, MTCH2,
SLC35E1, EPN2, DSN1, ARHGEF3, RBBP9, AFAP1L1, PEX5, HNRNPF, MAGEF1, CNIH1, CCDC25, USP51, GRB2, ARHGEF26, SLC23A3, SEC61A2, PDE6D, KIF13A, XKR5, C19orf73, SUCLG2, PTCH1, RIMBP3B, PHACTR2, RPP25,
RBFA, ERLIN2, KIAA1143, FSTL1, BPNT1

Gene list: GSE208634 1 V 2 DOXYCYCLINE HUMAN
Study: GSE208634
